Gene set: BRD-K12502280_TG101348_THP1_6.0_h_11.1_um
Species: Homo sapiens
Database: Harmonizome dataset LINCS L1000 CMAP Signatures of Differentially Expressed Genes for Small Molecules
Set type: small molecule perturbation
Association: gene-small molecule associations by differential expression of gene following small molecule perturbation
Measurement: gene expression by L1000 assay

Increased expression (58):
DDIT4, MATN2, H1-2, LUM, CPA3, PLPP3, THBS1, TMT1A, CHN1, DCN, MECOM, MAN2A1, GJA1, KRT5, RNASE1, 1060P11.3, PPL, CDH1, SEC14L1, ADIRF, MALL, PEG10, DNAJC6, ENPP1, TPD52L1,
DLK1, ASS1, INSIG1, SSPN, DOCK9, LAMB1, SFN, TIMP3, HDGFL3, BHLHE41, TXNIP, SELENOP, EGFL6, PLAU, TSPAN5, COL11A1, KRT15, TSPYL5, CD24, AQP1, AREG, DST, SMARCA1, HBB, FOXO1,
ACTG2, MET, SEMA3C, GULP1, TFAP2C, FBLN1, PLAT, ZNF395

Decreased expression (49):
CAPN2, SPRY2, TSEN2, ATIC, RRP12, CTPS1, PGAM1, ARHGAP15, PPP1R14B, GTF3A, MYC, CST3, TRIM14, YBX3, ACTN1, IFRD2, AKAP7, IKBKE, SORBS3, TSPO, INTS3, NREP, TIMM13, ARHGEF6, SGK1,
AZU1, TARBP1, PDLIM2, TRAF3IP3, BMP2, IRS2, EFHD2, CEBPD, MCUR1, CXCR4, RNASE2, CLEC11A, MMP7, NRIP1, LCP2, TCIM, PRKCB, LYST, MNDA, ELANE, FUT4, PLAC8, DERA, LMO4
